# A2M

Organism: Homo sapiens
Source: Harmonizome dataset LINCS L1000 CMAP CRISPR Knockout Consensus Signatures
Set type: gene perturbation
Association: gene-gene associations by differential expression of gene A following perturbation of gene B
Measurement: gene expression by L1000 assay

alpha-2-macroglobulin. Alpha-2-macroglobulin is a protease inhibitor and cytokine transporter. It inhibits many proteases, including trypsin, thrombin and collagenase. A2M is implicated in Alzheimer disease (AD) due to its ability to mediate the clearance and degradation of A-beta, the major component of beta-amyloid deposits. [provided by RefSeq, Jul 2008] (NCBI Entrez Gene Database, 2)

Increased expression (250):
BEX1, FIS1, SRC, AREG, FHL1, PFN2, COQ8A, SPINK1, GNAS, CTSZ, SLCO4A1, SOX11, FBN2, ZBTB18, ABHD6, PLK2, GLUL, TNS3, BTF3P11, DKK1, CHI3L1, SH3GL3, HSPB8, INSR, SH3BP4,
CDA, XYLT1, SIRT3, NFKBIE, GATM, ACTB, OLFM1, SPINK2, TFF2, OBSL1, CLIC3, PALLD, NEAT1, MAP7, IMPA2, PRR7, PNISR, NUDT11, TSC22D2, CES1, TBC1D1, RABAC1, MGP, F5, APOLD1,
EFHD1, EREG, OXA1L, SCD, TCF4, RTL8C, ENPP1, KCNK1, MAN2A1, CRLF1, EEF1A2, BCL6, ANXA5, PHACTR2, F13A1, IGFBP5, CLIP3, CD99, ASPH, CBX6, PLS3, F12, EIF6, ASPN, GULP1,
FXYD6, ACADVL, ID1, CST3, ACTA1, SHTN1, CTSE, ENPP2, GNA11, AKR1B10, ALDH1A1, MMP12, SAMD4A, BEX3, S100A7, RGS5, ACOT9, SPRR3, CAPG, SPRED2, HMGB1, PLXND1, TTN, H1-10, TG,
KIF14, CKMT2, FSTL1, SIGLEC15, TNNC1, PER1, COX7A1, MED13, CLU, CYP27B1, H1-0, MREG, CCP110, AP1S2, TIMP3, RHCG, EHBP1, CDO1, HDAC5, PINK1, GAL, BLNK, FABP7, SLC46A3, SALL1,
ALB, SNX7, GSTT1, MACF1, PLCB4, PCBP2, MAFB, DDR2, STK26, MYL2, FADS1, ZMIZ1, PLA1A, CLPX, TLK2, PGBD5, VDAC1, TAGLN2, DEPP1, ANXA10, CDK2AP1, NPIPA1, KLF9, TMPRSS11E, FGFR3,
BMP2, GPRC5B, DLG1, FLT1, MAPT, MYOT, KDSR, AKAP7, CRYAB, PPIF, SFRP1, GPX4, GABBR1, RHOD, HEATR1, TNC, TFF1, PEG10, DST, SEPTIN9, MYH11, MGLL, ERG, IGFBP6, MEF2C,
MFAP5, SREBF2, OPN3, THBS4, BMAL2, PEG3, PDE4DIP, PMM2, ATF3, ACAT1, DAZAP1, RAD21, SETD5, CUX1, HSPB7, AP1S1, FAM30A, RASA4, TACC3, FUT9, BEX4, AMOTL2, SNRNP70, HOPX, ATP5F1D,
HDGFL3, CAPN6, PRDX1, KLF4, AP3D1, RNF128, SFTPB, GADD45B, LRRFIP1, HNRNPA0, KLHL41, ROPN1B, SLC31A2, NACC2, RNF130, ZFAND5, S100A10, SETBP1, DSTN, PTPN13, IFI30, SLC16A1, TLCD3A, SPRR1A, DYNC1LI2,
MAPK6, DVL3, FXR1, PRPF8, PAX6, NMD3, ZSWIM8, PLOD2, SRSF1, SCD5, PTGFR, BAALC, GRB14, UBXN7, TTR, TUBB2A, FILIP1L, PHF3, SLC16A6, TNPO1, BCKDHA, SULT1C2, PKD1P1, DRAM1, GOLGA8A

Decreased expression (250):
AQP3, IFI27, CSTA, CXCL14, HS2ST1, LSM5, SRGN, SCGB1D2, CASP10, SCGB2A2, TNFSF10, MUC16, PTPRN2, SCGB2A1, LCN2, KRT15, CFB, MX1, CXCL1, MSMB, NEFH, STK10, ASRGL1, IFI6, UCP2,
CYP4B1, XCL1, MDK, WT1, CCL5, FRZB, NIBAN1, SCUBE2, LPAR6, SELENBP1, CCNF, TACSTD2, CFI, NVL, CXADR, TXNDC9, ADI1, ELF3, PIP, HCRT, CCL20, IFIT1, SH3YL1, MSLN, CLEC2B,
SLC44A4, ITK, ARID4A, RESF1, MNAT1, KLRB1, MMP10, EPCAM, PRKAR2B, XK, ANKRD10, FKBP9, HSPA6, IFI44, DDX11, S100A4, DEGS1, PRAME, CD96, SLC39A8, SLC15A2, FXYD3, AMMECR1, FABP5, KRT19,
CXCL11, RAI2, PLAT, TCIM, CLGN, JCHAIN, NCALD, TFPI2, PRSS21, PLAAT4, RSAD2, MUC4, GALC, TCF21, KCTD12, IRF7, SNAP25, PLBD1, FAM171A1, AKAP12, LAPTM4B, DDX60, IL2RG, KRT7, ALAS2,
GZMA, BST2, HOXB7, DENND1B, HAT1, ANPEP, HSPA2, AHSP, NDNF, NAT1, PTGES, CPOX, GPR65, CXCL8, CDH6, KRT5, COG7, ODC1, PLGRKT, C3, NKG7, S100P, ALOX15B, HBD, ALOX5,
SCNN1A, HERC5, NUDT4, SPON1, GMPR, CRYM, PRG2, IFI35, CLDN3, HBB, ACP3, IFITM1, COL4A5, SLPI, MAGEA3, PARP12, FEZ1, ESR1, LXN, CEACAM1, PSME1, LYPD1, TGFBR3, MMP11, MLPH,
NSG1, GCLM, LUM, EPHB2, EHF, WSB1, MX2, TSPAN13, GNLY, NELL2, NAAA, CLIC5, KLRK1, NT5E, NBL1, ATP7B, RGS4, AZGP1, IFI16, BCHE, CHODL, PIP5K1B, ITM2C, SOX17, LAMP5,
KLF1, TSPAN1, RNASET2, CARS2, USP18, RRAS2, RTP4, SCG5, GPRC5A, SPOCK2, TSPAN12, FOXA1, WFDC2, CD46, AEBP1, CX3CR1, AQP1, CASP1, IL18RAP, OAT, FCGBP, DACH1, EAF2, VCAM1, TNFSF4,
MYO1C, EPYC, CEP15, PIK3CD, BLVRB, CXCL6, PCSK1N, RNF144A, CXCL3, CDC42EP4, KLK3, HERC6, H2AC6, APOC1, B4GALT5, MICB, GABRP, CELSR1, HCLS1, ARHGDIB, GPR171, TAC1, PAK1IP1, FBLN5, ZCCHC10,
HBZ, TRIB2, IRF9, WWC1, TARP, MT1M, UROS, LBH, CDH1, RGS10, ARNT2, MT1F, DCLRE1C, UROD, PSMB9, NQO1, APOBEC3G, CHMP4A, VTCN1, LCP2, FECH, PCTP, SNCA, TNFSF14, GIMAP4

Link: https://ncbi.nlm.nih.gov/gene/2
